Set: PIM2 knockdown 96h MCF7
Species: Homo sapiens
Database: Enrichr library L1000 Kinase and GPCR Perturbations
Set type: genes differentially expressed after knockdown, knockout, mutation or overexpression of the named gene
Resource: https://clue.io/

Up-regulated or higher (300):
NRG2, GPR4, GFM1, IL18BP, CATSPERZ, DLX4, RPS4X, DIS3, USP21, ALAS1, CD79B, RAPGEF1, HBE1, OR2H1, MYT1, SLC1A2, RPS18, RPL23A, KLHL35, TSPAN1, EOLA2, SIRPG, BTNL2, PIGO, SLC1A7,
TBC1D8B, SLC52A1, TNFAIP6, IFT74, FTO, MTHFR, SELENBP1, VGLL3, UFC1, DAXX, ADRA2B, ATP10B, WNT6, B3GALT5, ELP6, DEF8, B9D2, TSHZ2, PDHB, ICE2, LOC100507009, KIR3DL3, LOC440792, ATF5, BMP10,
TUBA8, MINDY3, ADAM12, MORF4L1, KRI1, MC3R, P2RX2, FMR1, ZNF589, KIR2DL1, ZNF549, VAV3, MOK, HTR5A, MYO1D, GLI2, ZNF467, SGCD, RADX, SUPT5H, ENAH, SPAG11B, SIAH1, XPNPEP3, ATP4B,
EIF3L, ZBTB43, PEF1, PART1, RS1, RHAG, ERI2, PRKACA, GATA2, SHH, KISS1, PRP4K, PPWD1, PLXNB2, TSC22D3, FCN2, DERL2, PPIA, USP22, DKC1, RPL39, CERK, OPRK1, SYNGR1, HHIPL2,
ALX1, KANK1, ATP5MC1, DNAJC17, CASP9, RYR3, KDM5C, UGGT2, SNRK, FRAS1, GAR1, PDYN, STXBP5L, CASP2, MED23, KIAA1614, LPAL2, MMP17, PPP2R5A, KRT19P2, ITFG1, PCSK6, CXXC4, THBS3, ZNF471,
PRSS50, TRAPPC9, RAX, SPEN, CTAGE11P, SCARB1, CYLD, PHLDB1, BTN2A3P, RPL41, NMUR1, SPAG11A, PRX, ASCL3, KIF25, EIF3M, PAX7, ZBTB33, B4GALT1, MNX1, KLHL9, FGF7, FETUB, RRN3P1, GPX5,
TPT1, SOX18, KDM7A, AGRP, HCN4, SRSF5, LOC257152, SRY, TBC1D2B, NXPE4, H2BC12, RBM22, ZSCAN2, KHK, LUC7L, KHDC4, FGF23, EFCAB14, KLHL28, ADAP2, LAGE3, UBFD1, CMA1, RAG1, RPS23,
MTNR1B, KATNA1, PPP1R10, RPS24, POLR3E, CLSPN, ZC3H7B, APOL5, GABRB2, RPP40, CCNA1, SSTR3, ZNF304, SNRPA1, MCCC2, TRPC2, RUSC2, PCDH12, SEC24B, RFX3, H2BC12L, LILRB5, GNG13, GBX1, PCDHA2,
GIPR, ZNF44, ARHGEF4, MRPL40, ZNRD2, GCLC, RPL21, VPS53, TOX4, ZNF324B, SH3BP5, ZNF112, HEY2, RGS11, RPS13, RERGL, PFKFB1, WDR46, DRC4, APOBEC2, CANT1, RPLP0, RBFOX2, GSN-AS1, EOLA1,
LOC100294145, ABHD6, HCG4, SPP1, PFKFB2, HS6ST1, RFX1, TEX41, FLT4, WIZ, KLF12, GCNT4, CHRNB2, CHST7, EEF1A1, EIF2B3, SCRG1, MTMR10, PLAC1, KHDC1L, LOC100507619, HOXD9, MED14, WDR73, FAAP24,
KHDRBS2, ACVR2A, P2RX3, KCNK13, PPP6R2, CMKLR2, MYH14, PARVA, TRADD, HOXC8, IQCH, LMX1B, IL17A, ZNF518A, HS3ST3B1, IQCK, DSPP, CYP2D6, TONSL, MTMR14, EBF2, INSIG1, TNRC6B, DIDO1, CNNM2,
UBTF, QTGAL, HMGN5, SP2, SHBG, SLC25A4, TUB, MPP2, MAGEF1, CLASP1, NXF2, EIF4G1, HERC2P3, ECEL1, COPS4, RPS15, GPR27, ZNF137P, DIAPH1, SAXO6, GPR50, HECW1, ADARB1, OTC, YJU2

Down-regulated or lower (300):
KCMF1, IFNG, ERGIC3, ZNF43, NPPA, ANKLE2, ZNF189, LOC441601, RNF10, SKAP1, LYRM4, OR1F2P, BPY2, RAB3D, ZNF516, CPLX2, COA1, GCFC2, GJB3, NKX6-1, SMG9, TM2D1, PRRC2B, TMEM50A, ENOSF1,
PCDHA5, TNR, CLDN9, LRRC8E, ZNHIT3, TMPRSS11E, CHML, BRSK2, RTEL1, SZRD1, DMTN, RNF141, DTNB, IL11, ITGA2, TGFBR1, ABCG1, PAQR3, POLD4, HLA-DOA, KSR1, NIPAL3, MAPKAPK2, SP140, TADA2A,
NUBPL, TNP1, CDK4, OGG1, RETREG1, UBE2D1, RUSF1, HMGA1, RPL11, ERMP1, SPN, SMYD5, HOXD12, HIF1AN, ZNF408, UBR4, SDF2, ZFR2, MARCHF8, NADSYN1, RNPS1, POLRMT, ATIC, RPS27A, ZIC4,
WNT8B, FANCG, BICD2, ACIN1, CRYBG2, PLPBP, LDHC, LRRC20, DAB2, PFN1, NSD3, CNTNAP3B, GJC1, ZNF107, ABCC2, KCNC2, TRIM27, MKKS, RAD9A, EXOG, MARCKS, GRM8, HSP90AB1, SP1, SSNA1,
ABCB8, GOLGB1, CCDC82, HMGA2, PCNA, PDE6G, LARP4B, MYL7, RPS29, PPP3CC, TCL6, IL36R, MBOAT7, RBM4B, KCNJ9, UBE3B, APAF1, NUP37, MEFV, SPATA1, CDC42, EGR1, DNAJC6, APC2, BRD7P3,
CIRBP, PRKD2, PIN1, SPATA2, ILK, UCP3, PWP1, MAP3K9, CDC25A, ODF1, SLC4A5, SYT1, GPR45, DDR1, MLLT10, BRAP, GDAP2, CD247, MYL6, ST6GAL1, ITGB5, RHOBTB2, IDH1, CYP1A1, CYP19A1,
LIPE, PLEC, MRPS16, MPPED1, HEMK2, CHAT, RPS15A, TRGV5, FLII, CDC25B, UCP2, TPRA1, WDR62, FOSL1, ARHGEF3, KLHL23, GNG10, UCHL3, SRRM1, DNM2, RBM15B, PRKACG, LPAR2, ORMDL2, RXFP3,
APOM, AFF1, COL9A1, DNAH3, TUBB4B, PSEN2, SNRPB2, CNDP2, FBXO22, PAIP2B, RNF216, L3MBTL1, RPN1, ZNF22, IPO4, STEAP1B, ATG9A, TRMT1L, ZNF639, ATF2, CERS2, OR7E24, SLURP1, TYMS, BCAS1,
THAP11, SCN2B, IL17RC, NFYB, ANXA2P3, ANKRD2, RIMS3, TIPIN, UBASH3A, PER2, CBL, VPS54, ARPP19, PRM1, DNAJA3, CYP2R1, GJD2, IRF2BP1, PAICS, MSH3, CYREN, UPK3A, NFKBIA, SQSTM1, NDUFAF5,
WDR4, SPCS3, ZDHHC3, E2F6, RCAN1, KIF24, AKAP11, ASB1, SHANK2, GLRX3, MAN1A2, PLXNA2, GNPDA1, NEUROD6, LYPLA2P1, KPNA3, ATG4B, FZR1, GTF2H1, IKZF4, NPDC1, ADORA1, IFT122, NDUFB3, TGM2,
SUN1, SLC16A3, VPS33A, TMEM184C, STAMBP, MELTF, AVP, ETV4, TBL2, CABP5, ARAP3, ANKRD26, SSBP3, AMDHD2, NT5M, TXNDC9, ITGA7, QSOX1, HABP4, UTP20, PGK2, MCC, MRPL42, KIAA0408, PTPRA,
BCL7C, MALT1, PHF2, TLR4, MYH15, ESRRB, SIRPB1, ARPC4, MMD, C13ORF41, BAZ2A, METTL25B, ADAM30, DONSON, LIMD1, BTN3A2, PLXNB3, SORBS2, SMAD2, POU6F1, IRS4, RNF220, HMCES, FAM66D, EPM2A
